Set: CPC014 PC3 24H-rp1782780025-10.0
Species: Homo sapiens
Database: Enrichr library LINCS L1000 Chem Pert
Set type: genes differentially expressed after treatment with a drug or compound
Resource: https://clue.io/

Up-regulated or higher (45):
ADH5, ARHGAP19, BEX4, CA4, CASKIN2, CEP76, CLCNKB, CLEC16A, COX7B, CPD, CTAGE11P, DDX4, DUSP6, EID1, ESR1, GAPDH, GRK6, HDAC6, IDUA, IFT81, IL16, KCNMA1, KDM4A, KDR, LMO4,
LY75, MARS1, NNT, NOS3, NRXN2, PAX4, PDE4DIP, PLCE1, PPARG, PSMA7, REEP4, SPICE1, SPIDR, SYNRG, TCP11L1, TSPAN3, TXNRD1, UGT8, VPS26C, WFDC8

Down-regulated or lower (36):
CLCN7, ADSS2, P4HTM, MAPKAPK5, ESRRA, CLOCK, CCDC81, CD86, ALDH7A1, SINHCAF, TRIM2, TSPAN6, CYP2A7, CPNE6, ABCG4, COPS7B, COPS8, ANXA2P1, DDX19A, TCERG1, ANXA2P2, ASB1, ARHGAP25, AP1M2, TPD52L2,
HMBS, CDH4, GMIP, ARHGEF18, GFI1B, CDADC1, SLC37A4, STAT5B, BCLAF1, ANKRD2, TIMM17B
